Gene set: LYN knockdown 96h MCF7
Species: Homo sapiens
Database: Enrichr library L1000 Kinase and GPCR Perturbations
Set type: genes differentially expressed after knockdown, knockout, mutation or overexpression of the named gene
Resource: https://clue.io/

Up-regulated or higher (300):
PICALM, KRTAP1-3, SCN7A, PPP4R4, RS1, ADAMTS20, SLC35F5, LOC100130354, E4F1, FOXB1, LOC100130741, DOP1A, MAPK4, NR2E3, PRKAG2, LRRC3, LINC00588, WNT3, DDI2, MINDY2, GARNL3, CACNA1G, MIA2, PI4K2A, ZNF76,
RAB3GAP2, H1-1, SBNO1, ASB4, TAS2R7, ZXDB, UBTD1, TFR2, TRBC2, PLEKHH3, PLA2R1, ZNF674, PHF21A, CACNA1E, ZNF780B, SRI, MLNR, ACOXL, AMELX, IFNA2, PPP1R37, TPT1, KPNA6, GCM2, OTOF,
NPVF, SCRT1, USP27X, OR7C1, AP4E1, TULP1, TEF, ZFTRAF1, SOS2, LINC03124, MEAK7, NF2, AAGAB, CNGB1, VPS11, FOXL1, FGF8, ZNF500, ZNF80, FKRP, XCR1, LARGE1, POU3F3, LZTS1, KRTAP2-4,
SMAD5-AS1, HLA-DRB4, DYRK1B, ABL2, CASS4, ADRA1A, LRIT1, OR2J2, PRDM10, TIGD6, OMP, RAD21L1, ASCL2, ABCA6, CROCCP3, QPCTL, CERNA1, PLEKHA6, PRKRIP1, KRTAP9-9, ZNF157, DRD3, PTCH2, TRPC6, SLC4A10,
C3orf36, GPR25, TTTY2, FLT1, SLC25A6, OR7E19P, SPPL2B, CEP104, MYO7B, ABCD1, KLF12, HUWE1, KCNH6, IMPG1, DMPK, MPIG6B, MZF1, ZBTB7A, SCN4A, KLHL20, SP4, TRPM1, SMR3A, ASIC3, OR10C1,
RCVRN, AANAT, FGF21, CARD14, LOC100131298, FLJ13224, MBD1, HOXA3, GPLD1, KCNK13, PDE12, GRIP1, MAGIX, ZBTB17, VPS53, GRIK4, BRAP, TAOK2, CFAP43, CHRNA10, RGS11, CHRNB4, PDE6C, GHSR, HOXD12,
TNNI3K, TACR1, HES2, NEUROG2, HLA-DOA, ZNF41, GUCY2F, SYCE1L, SSTR1, ATXN3L, GPR173, LOC100127886, RFPL1, GTPBP10, GRID2, MAU2, NECAB2, MGC4859, MC3R, NAG18, FN3K, NFIC, OR2F2, PPEF2, AGBL3,
YTHDC1, MACO1, PRO2964, POU1F1, MEX3D, TBX1, RAB40AL, PCDH11Y, HEXA-AS1, RAB9BP1, TAS2R14, CACNA1C, COLQ, RPS16, ARIH1, OPRD1, ZNF81, CRYBA1, SH3PXD2A, MTMR7, FOXD3, THPO, MECP2, NRDE2, GNAT1,
PDGFB, DNAJC28, SLC25A30, CSNK1G1, ZNF480, TRIP11, TRPC5, IVD, P2RX2, NOS3, IFNA8, OR7E87P, TAS2R9, GSC2, TRIM15, ZNF37BP, PRKG1, DUX4L8, GLRA3, MGC13053, ATP2B3, GAK, AVPR1A, SHH, BTN2A3P,
MCTP1, MAPK8IP3, TLX2, CTAGE11P, KCNV1, RAVER2, BPESC1, ITGB1, MIP, OR7E14P, OR7A10, MAGEB3, TLL1, CNOT4, SEPTIN4, H2AC15, KRTAP4-7, LINC00115, TMEM222, GOLGA8G, ALX4, RPL29, EDA, ZBTB33, TRMT44,
GDNF, SOD1, SPHK2, ME2, DUSP21, PPY2P, SPAM1, PTH, NMUR1, HTR1A, ALX3, MMP27, PCDHA6, EFNA2, SIM1, ADRB2, FGF12, FBXW10B, H2BC11, ABHD18, FAM193A, LOC100131532, CATR1, RARS2, PRDM9,
ANKRD34C, PLA2G2F, SMG7-AS1, SEMA3D, EVI5, PCDHA5, STAMBPL1, GPATCH2L, NPBWR2, NIN, PRKCE, SPATA31F2P, RPL32, LAMB4, CA5A, ZNF549, ZNF324, FAM13B, VAV2, GABRQ, GNRHR, CFL1, YBX1, ZNF234, TRIM46

Down-regulated or lower (300):
ACOT11, ACRV1, ACYP1, ADAM18, ADAM20, ADAM22, ADCY10, ALS2CL, AMHR2, ANKS1B, AREL1, ARHGAP1, ARHGAP33, ASF1B, ATG10, ATXN3, AUNIP, AVP, BFSP2, BTNL2, BUB1, C11orf16, C14ORF56, C14orf93, C1orf174,
CAMKK2, CASP10, CCDC15, CCDC33, CCDC7, CCHCR1, CCKAR, CCR4, CDC25C, CDC6, CDKAL1, CDKL5, CEBPB, CENPO, CEP152, CEP250, CEP97, CETN1, CFAP70, CGREF1, CHPF, CHRNE, CLN5, CMKLR1, CNR2,
COA1, COX10, CST8, CYLC1, DARS2, DCLRE1A, DCLRE1B, DDX28, DGCR5, DHPS, DHRS7, DKFZP434A062, DMC1, DOHH, DOK1, DPY19L1P1, DRP2, DSCC1, DUS4L, EBNA1BP2, EEF2KMT, EFCAB11, EGLN1, ERCC4, FAF1,
FAM30A, FAM66D, FAM86C1P, FANCC, FBXO40, FEV, FGF6, FKTN, FOXRED2, FRMD8, FSCN3, G6PC2, GJD2, GLE1, GPATCH4, GPR19, GPR75, GPRIN2, GPSM2, GRIN2A, GSN-AS1, GSTCD, GSTT4, GTF2E2, GTPBP3,
GUCA1B, HAT1, HAUS5, HECW1, HOXC11, HRH3, HTR6, HUNK, IFNA10, IFNA17, IFNA21, IFNA7, IGHG1, IL1RAPL2, IL36R, INE1, INS, INTS7, KCNA10, KCNA4, KCNC4, KCNQ3, KIAA0509, KIF15, KIF20B,
KIF4A, KLF17P1, KNOP1, KRT36, KRT38, KRT76, KRT84, KSR1, KXD1, KYAT1, LIG3, LIM2, LINC00652, LOC100506469, LOC441601, LRRC36, LSM4, LTBP3, MAGOH2P, MAPKAPK5-AS1, MAS1, MC2R, MCM3AP-AS1, MED31, MEPCE,
MEPE, MIER2, MIR600HG, MKS1, MPL, MRPS16, MUC3B, MUTYH, MVK, MYCBP, MYH3, MYOZ3, NASP, NEUROD4, NOL10, NOL12, NOX3, NR6A1, NSUN7, NUDT1, NUDT7, NUP188, NUP214, NUP85, NUP88,
OBP2A, OCLM, OR1D2, OR1G1, OR2C1, OR52A1, OR5I1, ORC6, PABPC1, PARN, PARP2, PCDHGA9, PCM1, PDHB, PEX3, PFAS, PHF7, PIGO, PIK3R5, PIMREG, PKD2L1, PNP, POLA1, POLA2, POLR2D,
PPIA, PPP2R3C, PRDM14, PREX2, PRIM2, PRKACG, PRORP, PRR34, PRSS1, PSG11, PSMC3IP, PSPN, PTPRJ, PTTG3P, QSER1, QTGAL, RAD51, RAD54L, RBBP9, RBP3, RCE1, RECQL5, REG1CP, RFXAP, RGR,
RGSL1, RPL10L, RPL14, RPL24, RPL27, RPL3, RPL9, RPS10, RPS15A, RPS17, RPS3A, RPS6, RPS7, RPSA, RRAGA, RTRAF, RUVBL1, SIRPB1, SLC16A10, SLC19A1, SLC22A13, SLC22A14, SLC39A9, SLC52A2, SLC5A2,
SLC5A5, SLC5A7, SLC68A1, SMARCD1, SPATA31C2, SPIDR, SPTBN4, STK16, SYPL1, SYT2, TAF6, TAS2R16, TBC1D29P, TBCCD1, TBL1Y, TBX4, TBXT, TEX13B, TEX15, TFAP4, TIMM17B, TMEM209, TMEM94, TMEM97, TMPRSS6,
TOP3A, TRAIP, UBAP2, UBE2C, UBE2D4, UBE2NL, URI1, VAMP7, WDCP, WDR4, WDR76, WDTC1, YBX2, YY2, ZCCHC4, ZFP37, ZFP64, ZFR2, ZHX3, ZKSCAN3, ZNF253, ZNF280B, ZNF286A, ZNF287, ZNF839
